Organism: Homo sapiens
Source: Enrichr library LINCS L1000 Chem Pert
Set type: genes differentially expressed after treatment with a drug or compound
Resource: https://clue.io/

Up-regulated or higher (160):
ACKR4, ACTG1, ADCY2, ADGRL4, AIRIM, AKR1B1, ALAD, AMDHD2, ANGPTL2, ANKRD10, ANKRD17, AP2S1, APOE, APOO, AQP1, ARF3, ARHGEF3, ARSD, ATP11A, ATP2B1, ATP5F1C, ATPAF2, BAP1, BCR, BTD,
BTN2A2, C11orf71, CA14, CACNA1D, CACNG4, CACNG5, CALM3, CAPN10, CASP10, CCDC30, CCDC59, CCL25, CCND2, CCR9, CD44, CD79B, CDC25C, CENPF, CERS4, CHD8, CILP, CYLD, DCAF4, DDB1, DDX28,
DGKA, DHPS, DNALI1, DSTN, DYRK1B, DYRK2, EAPP, EDEM3, EGF, EI24, ELAC2, EZH2, FAM13B, FAM149B1, FGA, FGF5, FGF6, FOXC2, FRY, GABRA3, GABRB3, GALNS, GALNT2, GAPVD1, GEMIN4,
GIN1, GJA9, GNAZ, GPC1, GPR107, GPSM3, GREM2, HDGFL3, HGD, HINT1, HLA-C, HLF, HNF4G, HNRNPA3, HNRNPAB, HOMER2, HS2ST1, HSPA13, HSPG2, HTR5A, INTS9, ITGA4, ITGA5, ITGA6, ITGB3BP,
ITGBL1, ITPR1, IVNS1ABP, JPT2, JUN, KCNF1, KIF5C, KXD1, LAMA2, LSM14A, MAMLD1, MAP2K5, MVB12B, NABP1, NPAS2, NPM1, NPR1, NR0B1, P4HTM, PAIP1, PCK2, PDIA3, PGM5, PLPBP, PLXND1,
PPP1CC, PPP2R5D, PRCP, PRKAG2, PRKAR2A, PSMA2, PWP1, PYGL, RAD50, REG1CP, RFC2, RGL2, RNF167, SEC13, SH3BP5, SORBS3, ST6GAL1, SYK, TAF1A, TAF4, TAF6, TAX1BP1, TBC1D1, TBC1D31, TBL3,
TMCO1, UBQLN2, UGCG, UTP14A, VAMP2, VWA7, XYLB, ZMIZ1, ZNF821, ZNF83

Down-regulated or lower (185):
ABHD2, ABHD5, ACTB, ADCY9, ADGRB2, ADO, ADPRH, ADRA1A, AGPAT2, AGRN, AKAP7, ALDH6A1, AMOT, ANKRD12, APAF1, APOA1, APOOL, ARHGAP15, ASB1, ASF1A, ATF4, ATF7IP, ATP5MJ, AVEN, B4GALT7,
BLNK, BLOC1S1, BMAL1, BRAP, C2orf68, CACFD1, CACNA1I, CALML4, CALR, CAMK2B, CAPRIN1, CASKIN2, CASP10, CASP3, CASP7, CBLB, CCDC33, CCNH, CD164, CD36, CD81, CD86, CD8A, CDK10, CDKL5,
CEND1, CENPM, CEP135, CHD3, CHST5, CIZ1, CKLF, CLN3, CLTA, CNIH1, CNTLN, COBLL1, COL4A6, COL5A1, COMT, COPB2, COPE, COX5B, CR2, CRB1, CRISP3, CRK, CRTC3, CRY2, CRYBB1,
CSGALNACT2, CTRB2, CTSH, CUEDC1, CXCR3, CYP1A1, DAXX, DBR1, DCPS, DCTN3, DEGS1, DEXI, DHRS2, DLK2, DMAC2, DNAJC1, DNPH1, DOCK6, DOT1L, DSP, EFNB1, EGFR, EIF4G1, ELK4, EML3,
EPX, ERC2-IT1, ERG28, ETF1, ETHE1, ETV5, ETV6, EVA1B, FAM174B, FAM222B, FBLN2, GABRP, GABRR2, GFI1B, GFPT1, GNL3L, GPAA1, GPATCH3, GPR18, GSDME, GSTZ1, H2BC8, HBP1, HBQ1, HBS1L,
HESX1, HILPDA, HLF, HLTF, HMGN5, HSPH1, IFT74, IHH, IL16, ILRUN, IMPG2, ITSN1, KANSL1L, KCNJ12, KRT8P12, LSR, MELK, MTMR7, MYDGF, NAV2, NGRN, NTRK2, OAZ2, OXCT1, PCM1,
PKLR, PLXNA1, PMAIP1, PRB1, PTGER4, PTK2, PUM2, PVRIG, PXN, QTMAN, RAI14, RFX5, RPL18, RPL39L, RRN3, SBSPON, SCRN1, SEC22B, SGF29, SIKE1, SLC38A7, SLC3A2, SPINK2, SSTR3, STAT5B,
SUGCT, TFDP1, TOX4, UBE3B, VCAN, ZNF274, ZSCAN18, ZSCAN2, ZSCAN5A, ZSWIM1

Gene list: CPC001 HCC515 24H-clofarabine-10.0
